Set: CPC006 H1299 6H-peitc-10.0
Species: Homo sapiens
Database: Enrichr library LINCS L1000 Chem Pert
Set type: genes differentially expressed after treatment with a drug or compound
Resource: https://clue.io/

Up-regulated or higher (101):
PTK2B, PKIG, HSPH1, ABCA1, CCPG1, AGRN, MELK, ADRA1A, DERA, CD164, HNRNPF, EIF3G, MAPRE3, EXO5, INF2, MPC2, CHRNA5, G6PC2, TMED10, MBNL1, CASP1, CD7, LYRM1, ALDOB, OGN,
AKR1C1, ACAA2, MAP4K5, PPWD1, TMEM258, ACSBG1, CDHR1, DAP, SOX11, COPS8, BTF3P11, UTP25, PCLAF, CTRB2, LIN7A, AMZ2, COL1A2, RGS2, CLEC11A, FASTKD5, POLE3, CCDC91, MARS1, BAX, PHGDH,
ITGB5, ZXDB, HNF4A, DNAJC22, PKLR, SYNGR3, FH, GUCY1B1, HSP90B1, XK, APOE, CDH3, ERLIN1, IL27RA, NPRL3, CACFD1, EP300, TBPL1, ANXA2P2, EEF1D, CEP97, RBMS1, CEP135, CASP6, AKIRIN2-AS1,
TOX4, KNL1, DCTN5, AKR1A1, ERGIC3, TOMM70, CREB1, ATP6V0E1, CCR3, JUN, MBNL2, PPP2R5D, ZWINT, DICER1, ANKRA2, CALY, TANC2, EGOT, CCL2, BNC2, ANXA2P1, KBTBD2, ABAT, MAGOHB, AMT,
NREP

Down-regulated or lower (73):
- ST6GAL1 (ST6 beta-galactoside alpha-2,6-sialyltransferase 1)
- AJAP1 (adherens junctions associated protein 1)
- BTBD1 (BTB domain containing 1)
- HYOU1 (hypoxia up-regulated 1)
- HGF (hepatocyte growth factor)
- CD84 (CD84 molecule)
- ATXN2L (ataxin 2 like)
- BET1 (Bet1 golgi vesicular membrane trafficking protein)
- FBRS (fibrosin)
- CCNC (cyclin C)
- OXCT1 (3-oxoacid CoA-transferase 1)
- HSPA8 (heat shock protein family A (Hsp70) member 8)
- ASS1 (argininosuccinate synthase 1)
- BTN3A1 (butyrophilin subfamily 3 member A1)
- UBE3C (ubiquitin protein ligase E3C)
- RPS6KA1 (ribosomal protein S6 kinase A1)
- CHD3 (chromodomain helicase DNA binding protein 3)
- GNAS (GNAS complex locus)
- CDKN2A (cyclin dependent kinase inhibitor 2A)
- ATXN7L1 (ataxin 7 like 1)
- CALHM2 (calcium homeostasis modulator family member 2)
- CD8B (CD8 subunit beta)
- COL4A3 (collagen type IV alpha 3 chain)
- FAM149B1 (family with sequence similarity 149 member B1)
- CAB39 (calcium binding protein 39)
- APOE (apolipoprotein E)
- CALM1 (calmodulin 1)
- ANO2 (anoctamin 2)
- LDAH (lipid droplet associated hydrolase)
- XPO7 (exportin 7)
- DAXX (death domain associated protein)
- CYP3A43 (cytochrome P450 family 3 subfamily A member 43)
- CAMSAP2 (calmodulin regulated spectrin associated protein family member 2)
- CNTNAP1 (contactin associated protein 1)
- STAT5B (signal transducer and activator of transcription 5B)
- CD33 (CD33 molecule)
- PRKG1 (protein kinase cGMP-dependent 1)
- NMT1 (N-myristoyltransferase 1)
- COX7C (cytochrome c oxidase subunit 7C)
- ADAM17 (ADAM metallopeptidase domain 17)
- ATP6V0A2 (ATPase H+ transporting V0 subunit a2)
- FIRRM (FIGNL1 interacting regulator of recombination and mitosis)
- DCBLD2 (discoidin, CUB and LCCL domain containing 2)
- RAD9A (RAD9 checkpoint clamp component A)
- CCPG1 (cell cycle progression 1)
- RPP38 (ribonuclease P/MRP subunit p38)
- BAG3 (BAG cochaperone 3)
- ETF1 (eukaryotic translation termination factor 1)
- FGFR2 (fibroblast growth factor receptor 2)
- COX7A2 (cytochrome c oxidase subunit 7A2)
- CCL18 (C-C motif chemokine ligand 18)
- NRIP3 (nuclear receptor interacting protein 3)
- DPT (dermatopontin)
- MYO1F (myosin IF)
- CCDC181 (coiled-coil domain containing 181)
- DLX2 (distal-less homeobox 2)
- CXCR5 (C-X-C motif chemokine receptor 5)
- FADS3 (fatty acid desaturase 3)
- PRPF18 (pre-mRNA processing factor 18)
- DAG1 (dystroglycan 1)
- H2BC8 (H2B clustered histone 8)
- DNASE2 (deoxyribonuclease 2, lysosomal)
- FOXG1 (forkhead box G1)
- CSHL1 (chorionic somatomammotropin hormone like 1)
- EIF2B2 (eukaryotic translation initiation factor 2B subunit beta)
- ELK4 (ETS transcription factor ELK4)
- LRP10 (LDL receptor related protein 10)
- PAIP1 (poly(A) binding protein interacting protein 1)
- HIP1R (huntingtin interacting protein 1 related)
- ASB1 (ankyrin repeat and SOCS box containing 1)
- KIR3DL1 (killer cell immunoglobulin like receptor, three Ig domains and long cytoplasmic tail 1)
- OTUB1 (OTU deubiquitinase, ubiquitin aldehyde binding 1)
- CDC6 (cell division cycle 6)
